MGS200 Human prim myotube caveolinopathy v normal GSE44874
Homo sapiens, Enrichr library SysMyo Muscle Gene Sets

Study: GSE44874
Set type: genes differentially expressed in disease samples or models against controls
Resource: http://sys-myo.rhcloud.com/

Down-regulated or lower (299):
ACSL3, ACSL4, ACVR2A, ADAMTS5, AFF4, AHCTF1, AHI1, AK9, AKAP6, ANGPTL7, ANKRD10-IT1, ANKRD28, ANKRD36C, ANKRD50, ARHGAP42, AS3MT, ASCC3, ATP10D, ATP13A3, ATP2B1, ATP6V1C1, BBX, BCLAF1, BLTP1, BMPR2,
BNIP2, C21orf91, C5orf24, CACNA2D1, CAMSAP2, CASD1, CASP3, CCDC14, CCDC141, CCDC169, CCNT2, CEMIP, CEP170, CEP97, CFAP61, CKAP2, CLIP1, CLOCK, CUL5, CYLD, CYYR1, DCLK1, DCUN1D1, DDI2, DDX46,
DDX60L, DHX29, DHX36, DLG1, DLG2, DMTF1, DMXL1, DNAJC13, DOCK11, DOP1A, DYNLT3, DZIP3, ECHDC1, EIF1AX, EIF5B, ELAVL2, F13A1, FAT1, FBXO30, FER1L6, FGF7, FILIP1, FKTN, FLJ35282, FNIP2,
FRK, FRMD4B, FRS2, FRYL, FST, GALNT1, GALNT7, GAS2L3, GLS, GNPTAB, GOLGA4, GTF2A1, GUF1, HECTD1, HELZ, HEPH, HINT3, HLTF, HMGCS1, HNRNPU, HOXC10, HSPA4L, HSPH1, IBTK, INPP4B,
IREB2, ITGA4, ITGA6, ITGAV, ITGB6, KATNAL1, KCNQ5, KDM7A, KIDINS220, KIF3A, KLHL4, LIFR, LIMS1, LINC-PINT, LINC00342, LINC00641, LMBRD2, LNPEP, LOC100128130, LOC100133299, LOC100505715, LOC100506748, LOC100507460, LOC100509635, LOC100652766,
LOC100996464, LOC100996866, LOC101060212, LOC101060471, LRP12, LRRC17, LRRC40, MACF1, MAP3K2, MAPK6, MARCHF7, MCOLN3, MEGF10, METTL14, MFAP3L, MIER3, MMP1, MOSPD1, MPDZ, MTREX, MTX3, MYCBP2, MYLK, MYO5A, MZT1,
NAA15, NAA25, NBEA, NBEAL1, NHLRC2, NIN, NR1D2, NRG1, OCLM, OPA1, OSBPL3, PAR1, PBRM1, PCDHB16, PCDHB2, PCDHB3, PCDHB9, PCM1, PGAP1, PHF14, PHF20L1, PHF6, PHTF2, PIBF1, PJA2,
PM20D2, PPIL4, PPM1K, PPP4R2, PREPL, PRKACB, PRKG1, PRUNE2, PSD3, PTBP2, RAB23, RABEP1, RAD17, RAD50, RANBP6, RASA1, RC3H2, RETREG1, RFC1, RFTN2, RICTOR, RIGI, RIOK2, RND3, RNF180,
RNF6, RO60, RPAP3, RPS6KA3, RRM2B, RUNX1-IT1, SACS, SBNO1, SCAMP1, SCN8A, SCYL2, SECISBP2L, SEL1L, SELENOI, SEMA3C, SENP7, SESN3, SETX, SFRP4, SKIC3, SLC39A10, SLC4A4, SLC7A11, SLFN5, SMARCAD1,
SMG1, SNORD116-28, SOS2, SPOPL, STK38L, STXBP4, STYX, SYTL2, TAOK1, TAX1BP1, TFPI, THAP9-AS1, TIA1, TLK1, TMEM170B, TMEM200A, TMF1, TMX3, TNFSF18, TNIK, TOP2B, TP53INP1, TRAPPC6B, TTLL7, U2SURP,
UBA6, UBE2W, UBLCP1, UBR3, UFL1, USF3, USP32P1, USP37, USP47, USP9X, UTRN, VCAM1, VPS36, VPS50, XPO4, XRN1, ZBTB20, ZBTB41, ZC3H11A, ZDBF2, ZDHHC17, ZDHHC21, ZFPM2, ZFYVE16, ZKSCAN8,
ZNF138, ZNF148, ZNF160, ZNF24, ZNF267, ZNF271P, ZNF28, ZNF382, ZNF431, ZNF506, ZNF528, ZNF610, ZNF638-IT1, ZNF638, ZNF644, ZNF655, ZNF699, ZNF770, ZNF808, ZNF83, ZNF880, ZNF91, ZNF93, ZRANB2
